BRD-K99633092_-666_MCF7_6.0_h_10.0_um
Homo sapiens, Harmonizome dataset LINCS L1000 CMAP Signatures of Differentially Expressed Genes for Small Molecules

Set type: small molecule perturbation
Association: gene-small molecule associations by differential expression of gene following small molecule perturbation
Measurement: gene expression by L1000 assay

Increased expression (162):
SNAPC1, INPP4B, S100P, NR4A1, KLF4, COL9A3, PHLDA1, SOX9, ELF1, ATF7IP, RHOB, 1060P11.3, IER2, EGR1, CCNL1, HBP1, ZFP36, MT1X, INTS6, HSPA6, FOSL2, TNFAIP3, CEMIP2, RELB, HSPA2,
CYP1B1, H1-2, PLK2, CYP1A1, DDIT4, CXCL8, CITED2, KDM3A, BIK, BTG1, G0S2, CNOT2, GEM, APPBP2, GADD45B, TOB2, PMAIP1, ZNF140, TTF1, IFRD1, MCL1, DUSP10, CDKN2AIP, NFE2L2, ALDH1A1,
DUSP5, SCYL3, GADD45G, DUSP4, SLC2A3, BIRC3, MAFF, DNAJB2, ATP1B1, ANXA3, CEBPG, ZBTB20, PSPC1, KLF6, BCL3, JARID2, DUSP6, RYBP, NTS, SFRP1, KDM6A, IL6R, FOSL1, CARS1, SOX4,
GARS1, AZGP1, ATF4, CTH, NFKBIA, IL6ST, ZNF331, BHLHE40, SIK3, CLK4, NRIP1, JUND, TIPARP, ZCCHC8, NR4A3, ING3, H2BC12, ANKRD12, HSPA1A, GABARAPL1, H2AC6, H2BC4, DDIT3, BRD2, CCN1,
MYC, ZNF165, KYNU, H2AC8, BRD4, TNFRSF12A, PPP1R15A, H2BC12L, HES1, TSC22D3, HMOX1, KLF2, TGIF1, TLE1, GAS1, PLAAT3, FOS, SAT1, ADIPOQ, FOXO3, MT1F, DUSP1, RARRES1, H1-0, RSRC2,
JUNB, ZNF91, SRSF7, H2BC7, FNDC3B, IGF1R, GATA3, TNPO1, TARS1, SIK1, LTF, NFIL3, PFKFB3, CHAC1, H2BC8, CXCR4, H2BC21, AREG, KLF10, KLHL24, FOSB, ASNS, TBX3, PER1, ADM,
JUN, KLF9, TUFT1, ZFAND5, IER5, FOXO1, SRRM2, H4C8, ATF3, H2BC5, HERPUD1, NR4A2

Decreased expression (58):
LMO3 HOPX PCP4 PRKCA KCTD12 CYRIA EPN2 LY96 ZNF589 HTRA1 ENO1 AQP1 CD93 DPYSL2 DUSP7 COL1A2 DHRS1 RPA1 PARP1 MME TSPAN7 EIF1AX UGT2B17 HSD17B6 ALDH3A2
SERPINA1 ME2 TUBB GJA1 KRT6A NMU GNPDA1 SKP2 CLCA4 NT5DC2 GGA2 PLEKHM1 LIPA MALL LYPD3 BCHE SDC2 HACD3 COX11 FCGBP FGFR3 SFTPB SDC1 GINS1 B3GNT1
PRDX4 TM4SF1 TM9SF2 HPGD COL21A1 CALD1 LPCAT1 DPYD
